# Inheritance Adolescent Stress Amygdala GSE108452 1

Organism: Mus musculus
Source: Enrichr library RNAseq Automatic GEO Signatures Mouse
Set type: genes differentially expressed between conditions of a GEO RNA-seq study

Up-regulated or higher (250):
Adgrl3, Jpt2, Lims1, Cbfb, Hnrnpul2, Topors, Elavl2, Rhou, Ppp2r3a, Rab8b, Bfsp1, St3gal1, Zmat4, Atf2, Fbxl17, Maoa, Ireb2, Sgpp1, Ipo7, C77370, Hspd1, Rlim, Gvin1, Sdc2, Spast,
Nhlh2, Trhde, Gm9531, Smc3, Appbp2, Uba6, Tbc1d32, Tmed5, Edil3, Fam13b, Snx30, 2310057M21Rik, Fam169a, Tnr, Hltf, Kcnk9, Dcp2, Golga3, Tmf1, Shoc2, Tent4b, Dmd, Rad50, Gldn, Smc6,
Abitram, Htr2c, Zfp558, Cep120, Net1, Rnf217, Hycc2, Slc36a4, Abhd17b, Pmaip1, Apol7b, Naa35, Ccdc186, Rc3h1, Gm7334, Olfm3, Larp4b, Tpp2, Nap1l2, Cggbp1, Slc25a32, Ppm1h, Ccser1, Gtf3c3, Dnajb14,
Sfmbt1, Adra1a, Ube2n-ps1, Dync2h1, Caprin1, Usp37, Usp9x, B3galnt1, Pcdh11x, Cul4b, Zfp804b, Ar, Zfp605, Zwint, Adcyap1r1, Prune2, Mad2l1, Ociad1, Rufy1, Bpnt2, Cand1, Prkg1, Smc4, Cemip2, Fem1b,
Ntf3, Msh6, Usp47, Thbs1, Eea1, Gm14410, Fzd4, Ptprg, Tgoln1, Hspa13, Nup54, Sec23a, Tenm3, Gm21972, Ubxn7, Lipa, Apaf1, Smarca2, Tmem163, Acot3, Mid2, Tnks, Smarca5, Cebpg, Pcyt1b,
Als2, Cfap144, Nudt21, Srp54a, Faim, Dcaf12l1, Fbxo3, St8sia4, Pwwp3b, Prps1, Zfp606, Sms, Igfbp5, Zc3h12b, Slbp, Gnai1, Cbln2, Ppp2r5e, Cd200, Ppat, Rbm8a, Trip4, Nalcn, Glra3, Pygo1,
Ube2e1, Hspa5, Fam117b, B3gat2, Cbx5, Txnl1, Sema3d, Slc7a11, Nudt11, Pds5b, Pcnx4, Sgms2, Scoc, Katnal1, Zfp449, Cdc73, Ankrd50, Vezf1, GM17732, Cdc37l1, Dpysl3, Cdc27, Kras, Cdv3, Gmps,
Ro60, Serpinb9, Gtf3c4, Ckap5, Fdx1, Upp2, Hspa4, Pdik1l, Nbn, Dipk2a, C2, Pkdrej, Nedd1, Plaa, Trip12, Zfp7, Npr3, Arfgef1, RP23-457I3.2, Ncam2, Plxdc2, Stt3a, Xiap, Avl9, Pdcd5-ps,
Sema5a, Mims1, Angptl4, Gm3005, Rasgrf2, Wnt10b, Bod1l, Kif2a, Epm2aip1, Med13, Chic1, Dctn4, Cpeb3, Usp14, Medag, Acbd3, Faxc, Pcm1, Agps, Ifit2, Ccdc148, L2hgdh, Gtpbp4, Tmed10, Cep350,
Xpr1, Ift81, Lnpep, Nck1, Pak3, Tmod2, Rad18, Dnm1l, Canx, Sgcd, Zfp644, Thbs2, Tmem237, Usp25, Pank3, Bace1, Matcap2, Mgat5, Smg8, Spata31f3, Itgb8, Snx4, Tmem41b, Nxph2, Nufip2

Down-regulated or lower (250):
Slc39a13, Nphp4, Sigirr, Tab1, Rhot2, Rpl10a, Sh3glb2, Zfp653, Rap1gap, Fcsk, Ccdc88b, Trem2, Col11a2, Gdpd5, Lsm4, Ppp1r12c, Csnk1g2, Rplp1, Tcf7, Emilin1, Pcdhga9, Akr7a5, Map1s, Phf12, Myh14,
Etv4, Inpp5j, Dhx16, Myo3b, Dctd, Samd1, Arhgap22, Ckb, Git1, Atg4d, Rpl29, Sez6, Hmbs, Mrps9, Dnpep, Papln, Gmeb1, Phospho1, Mrpl54, Dpf1, 4933407L21Rik, Smarcd3, Dact2, Tor4a, H2bc27,
Erf, Slc2a8, Sp2, Hmg20b, Tnfrsf4, Ticam1, Agap2, Zfp467, Haghl, Chtf18, Ubxn2b, Gp1bb, Nr1h3, Ighmbp2, Ltbr, Stx4a, Lemd2, Tnfsfm13, Fastk, Ppp4c, Slc22a3, Agpat1, Fbxl6, Ranbp3, Brsk1,
Palm, Dpm3, Crlf2, Sh2b1, Aurka, Wnk4, Asphd1, Gm13889, Arhgap33, Cox14, Mid1, Kif17, Meak7, Rpl12, Fgfrl1, Zfand2b, H2ac19, Hspa1l, Ca11, Rnf166, Trhr2, Abcb9, Ano8, Noc4l, Zdhhc18,
Ddit3, Cdc42bpg, Ubxn6, Dlgap3, Actl6b, Reep4, Ydjc, D630044L22Rik, Ndufa7, Tmem94, Cd48, Setd4, Map3k10, Loxl3, Fosl1, Zfp710, Rplp0, Mus81, Siva1, Mrpl14, Coro2b, Rasgrp4, Igfbp6, Mrpl53, Zfpm1,
Insyn1, Slc9a1, Zfp513, Srsf4, Syt3, Dpp3, Tmem53, Hspbp1, Garin5a, Prrg2, Ski, Stk11, Shank3, Grin2c, Tmcc2, Gm7340, Dda1, CYHR1, Ccl27a, Dph1, Col17a1, Ptk7, Cystm1, Bcdin3d, Sra1,
Med26, Mmp19, Fam221b, Uqcr10, Ankrd13b, Arhgap45, Taf1c, Cenpb, Bcl2a1b, Dexi, Zfp688, Egr3, Igfbp2, Htra3, Fgd2, Tmem259, Bahd1, Coro7, Nlrp5-ps, Dagla, Rell2, Romo1, Fut2, Rarg, Esrra,
Vipr1, Ppard, Abcc12, Pcdhga10, Ltc4s, Pskh1, Tmprss9, Plcxd1, B4galnt1, Gale, Acbd4, Gm20518, Tesk1, Psd, Rps6ka4, Adra2c, Nckap5l, Grm4, Alg3, Grcc10, R3hdm4, Cox17, Uqcr11, Ccdc88c, Sh3tc1,
Acaa1a, Pou6f1, Nherf1, Klc3, 1810009A15Rik, Pex16, Kcng4, Rbck1, Adgrb1, Rasl10b, Armc5, Sf3b5, Ifitm2, Slc39a3, Mpnd, Ppp1r37, Egfl7, Commd4, Prr7, Abi3, Lpcat4, Mcm5, Nos3, Spout1, Zfp523,
Lamtor4, Ciao3, Arl5c, Hip1r, Plpp7, AC149090.1, Gmppb, Stap2, Slc25a34, Bin2, Trim46, Sh2d5, Hic2, Mrpl52, Rpl27-ps3, Shf, Rps29, H6pd, Mllt6, Ubald1, Mrps11, Cenpv, Dtx3, Zfp511, Dok7

Study: GSE108452
